Omeprazole (sodium)_HOP62
Homo sapiens, Harmonizome dataset Tahoe Therapeutics Tahoe 100M Perturbation Atlas

Omeprazole (sodium) perturbation in HOP62 cell line (Tahoe Therapeutics)

Set type: drug perturbation
Association: gene-drug perturbation associations by differential expression of gene following drug perturbation
Measurement: gene expression by RNA-seq

Increased expression (100):
SERPINE1, FN1, TRIO, COL6A1, IGF2, ELL2, LOX, COL6A2, VEGFA, GBE1, FNDC3B, NDRG1, SPARC, COL6A3, DST, P4HB, PPFIBP1, COL5A1, SPAG9, HMGA2, MSN, EEF2, RASSF8, MYH9, FAM13A,
ADM, RBPJ, AKT3, NUP58, DTNA, AKAP12, ACTG1, HIVEP2, GOLGA4, LAMC1, SETD5, RNF145, ITPR3, L1CAM, PGK1, PPP1R15A, SFTPA2, ANKRD11, PTPRM, KMT2E, MYO10, FLNB, HPCAL1, PRRC2C, HELZ,
LOXL2, ZNF292, SPTBN1, EEF1A1, ATP13A3, SHB, ABL2, BHLHE40, TNS1, GRB10, HNRNPDL, PTK2, CRIM1, RNF24, BTAF1, BNIP3L, AFF1, VMP1, ZNF148, CHD1, RAI14, SEC24A, COPA, HNRNPU, SAMD4A,
KTN1, UACA, HUWE1, CAPRIN2, PALM2AKAP2, HNRNPC, UBA6, TGFB1, SPOCK1, PPARD, RERE, KMT2C, RPL3, TENM2, CDH13, TNIP1, P4HA1, SRP54, FLNA, CCNL1, IGF2BP2, SMAD3, SIPA1L1, MYO1B, NFAT5

Decreased expression (100):
- VIM (vimentin)
- GAPDH (glyceraldehyde-3-phosphate dehydrogenase)
- HSPA5 (heat shock protein family A (Hsp70) member 5)
- MT2A (metallothionein 2A)
- HSP90B1 (heat shock protein 90 beta family member 1)
- TMSB10 (thymosin beta 10)
- PTMA (prothymosin alpha)
- TPT1 (tumor protein, translationally-controlled 1)
- HSP90AA1 (heat shock protein 90 alpha family class A member 1)
- RPS24 (ribosomal protein S24)
- AHNAK (AHNAK nucleoprotein)
- CALM1 (calmodulin 1)
- IER3 (immediate early response 3)
- RPL35A (ribosomal protein L35a)
- FTL (ferritin light chain)
- CANX (calnexin)
- RPLP1 (ribosomal protein lateral stalk subunit P1)
- S100A10 (S100 calcium binding protein A10)
- TIMP1 (TIMP metallopeptidase inhibitor 1)
- RPL12 (ribosomal protein L12)
- ENO1 (enolase 1)
- VDAC1 (voltage dependent anion channel 1)
- MYL12A (myosin light chain 12A)
- MT1X (metallothionein 1X)
- RPL34 (ribosomal protein L34)
- LOC112694756 (uncharaterized LOC112694756)
- CD44 (CD44 molecule (IN blood group))
- LGALS1 (galectin 1)
- DUSP6 (dual specificity phosphatase 6)
- TM4SF1 (transmembrane 4 L six family member 1)
- ANXA2 (annexin A2)
- RPL23 (ribosomal protein L23)
- DCBLD2 (discoidin, CUB and LCCL domain containing 2)
- RPL19 (ribosomal protein L19)
- MYL12B (myosin light chain 12B)
- RPS19 (ribosomal protein S19)
- MARCKS (myristoylated alanine rich protein kinase C substrate)
- BTG1 (BTG anti-proliferation factor 1)
- RPS6 (ribosomal protein S6)
- S100A6 (S100 calcium binding protein A6)
- RPS8 (ribosomal protein S8)
- H3-3B (H3.3 histone B)
- NUCKS1 (nuclear casein kinase and cyclin dependent kinase substrate 1)
- MORF4L2 (mortality factor 4 like 2)
- BICD1 (BICD cargo adaptor 1)
- PDIA4 (protein disulfide isomerase family A member 4)
- TXNIP (thioredoxin interacting protein)
- PLAUR (plasminogen activator, urokinase receptor)
- MAP1B (microtubule associated protein 1B)
- RPS21 (ribosomal protein S21)
- RPL9 (ribosomal protein L9)
- LMNA (lamin A/C)
- AP3B1 (adaptor related protein complex 3 subunit beta 1)
- PNRC1 (proline rich nuclear receptor coactivator 1)
- RPLP0 (ribosomal protein lateral stalk subunit P0)
- NFE2L2 (NFE2 like bZIP transcription factor 2)
- RRM2 (ribonucleotide reductase regulatory subunit M2)
- ID1 (inhibitor of DNA binding 1)
- HMGB1 (high mobility group box 1)
- TUBB (tubulin beta class I)
- KPNB1 (karyopherin subunit beta 1)
- NRP1 (neuropilin 1)
- RPL32 (ribosomal protein L32)
- SH3KBP1 (SH3 domain containing kinase binding protein 1)
- RPS16 (ribosomal protein S16)
- HDLBP (high density lipoprotein binding protein)
- RPS23 (ribosomal protein S23)
- UQCRB (ubiquinol-cytochrome c reductase binding protein)
- ZBTB20 (zinc finger and BTB domain containing 20)
- ARL6IP1 (ARL6 interacting reticulophagy regulator 1)
- TGFBR2 (transforming growth factor beta receptor 2)
- EREG (epiregulin)
- RRBP1 (ribosome binding protein 1)
- TMEM263 (transmembrane protein 263)
- HNRNPA2B1 (heterogeneous nuclear ribonucleoprotein A2/B1)
- CCNI (cyclin I)
- TPI1 (triosephosphate isomerase 1)
- GNAS (GNAS complex locus)
- H1-0 (H1.0 linker histone)
- IRF2BP2 (interferon regulatory factor 2 binding protein 2)
- RPL31 (ribosomal protein L31)
- CAV1 (caveolin 1)
- SYNJ2 (synaptojanin 2)
- RPLP2 (ribosomal protein lateral stalk subunit P2)
- GNS (glucosamine (N-acetyl)-6-sulfatase)
- RPL8 (ribosomal protein L8)
- COL1A1 (collagen type I alpha 1 chain)
- UBB (ubiquitin B)
- RPL36A (ribosomal protein L36a)
- WSB1 (WD repeat and SOCS box containing 1)
- PRR11 (proline rich 11)
- ITFG1 (integrin alpha FG-GAP repeat containing 1)
- KLF6 (KLF transcription factor 6)
- CDCP1 (CUB domain containing protein 1)
- RPS27A (ribosomal protein S27a)
- PRMT2 (protein arginine methyltransferase 2)
- CPNE3 (copine 3)
- EXOC4 (exocyst complex component 4)
- TOP2A (DNA topoisomerase II alpha)
- ENPP1 (ectonucleotide pyrophosphatase/phosphodiesterase 1)
